Organism: Mus musculus
Source: Enrichr library SysMyo Muscle Gene Sets
Set type: genes differentially expressed in disease samples or models against controls
Resource: http://sys-myo.rhcloud.com/

Up-regulated or higher (25):
Ccng1, Cdk5rap1, Dntt, Eif2b3, Fbxo32, Gdap1, Glul, Gm28777, H1f2, Igfbp5, Kcnab1, Lonrf1, Mettl21e, Myf6, Pcbd1, Pak1, Rasl2-9, Reep6, Rhpn2, Slc60a1, Sort1, Tpd52l1, Uxs1, Wdfy1, Xrcc5

Gene list: MGS1245 Murine age7mo gastroc Myostatin KO v WT GSE15349
Study: GSE15349
